Emery-Dreifuss muscular dystrophy, autosomal recessive form DOID-11726 mouse GSE8000 sample 677
Mus musculus, Enrichr library Disease Perturbations from GEO

Study: GSE8000
Set type: genes differentially expressed in disease samples or models against controls
Resource: http://www.ncbi.nlm.nih.gov/geo/

Up-regulated or higher (266):
Acadl, Aco2, Acta2, Akr1a1, Ankrd1, Aplnr, Apobec2, Apoe, Arpc2, Arpc3, Atp1b1, Atp1b3, Atp6v1g1, B2m, BC094435, Bgn, Bicc1, Bnip3, C1qc, C3, C78339, Calm2, Cav1, Cavin2, Ccdc80,
Ccn2, Cd74, Cdh2, Chchd2, Chmp2a, Ciao2b, Cilp, Clu, Col1a1, Col1a2, Col3a1, Col5a2, Col6a1, Comt, Cox17, Cox6b1, Cox6c, Cox7a2, Cox7c, Cpe, Crip1, Csrp2, Cst3, Ctnna1, Ctsl,
Cyp4b1, Dbp, Dcn, Des, Dhrs7c, Dpep1, Dpt, Dstn, Dynlrb1, Eef1a1, Eef1b2, Eef2, Ehd4, Elob, Emc2, Ephx1, Etfa, Fabp3, Fau, Fdx1, Fhl1, Fhod3, Fn1, Fstl1, Fth1,
Gapdh, Glo1, Gm10268, Gm10269, Gm10335, Gm10709, Gm12191, Gm12481, Gm12508, Gm13430, Gm16374, Gm2710, Gm5805, Gm6402, Gm6788, Gmpr, Gnas, Got1, Gpx1, Gpx3, Gpx4, Grb14, Grn, Gsn, Gyg1,
H1f2, H2-Aa, H2-Eb1, H2-T23, H2bc13, H3f3b, Hcfc1r1, Hint1, Hk1, Ifitm3, Igfbp4, Igfbp7, Itm2b, Kdg4, Lama2, Lamp1, Lamp2, Ldhb, LHFP, LOC100044627, LOC100048552, Lum, Lyz1, Lyz2, Malat1,
Mgp, Mid1ip1, Mmp2, Mov10l1, Msrb1, Mt1, Mt2, Mtres1, Mtus2, Mxra8, Myh6, Myh7, Myl1, Myl3, Myl4, Myl6, Myl7, Myl9, Ndufa1, Ndufa10, Ndufb11, Ndufb3, Ndufb5, Ndufb9, Neat1,
Nmrk2, Nnt, Npm1, Nppa, Nudt4, Oaz1, Pam, Pbxip1, Pcbp1, Pcolce, Pdcd5, Pdlim5, Phlda1, Pkig, Rbp7, Postn, Ppia, Pptc7, Prg4, Prkar1a, Prnp, Prpf19, Prpf8, Psma4, Psmd12,
Psme2, Ptgds, Ptma, Rab7, Rasl11b, Rnase4, Rpl10, Rpl12, Rpl13, Rpl15, Rpl17, Rpl17-ps10, Rpl18a, Rpl19, Rpl21, Rpl22l1, Rpl23, Rpl23a, Rpl26, Rpl27a, Rpl3, Rpl31-ps17, Rpl34, Rpl35, Rpl39,
Rpl6, Rpl8, Rpl9, Rplp1, Rplp2, Rps10, Rps11, Rps14, Rps16-ps2, Rps17, Rps18-ps6, Rps20, Rps21, Rps23, Rps25, Rps26, Rps27a, Rps27rt, Rps28, Rps29, Rps3a1, Rps4x, Rps5, Rps6-ps4, Rps7,
Rps8, Rrad, Rtn4, S100a6, Cd36, Selenop, Sem1, Serf2, Serpina3n, Serpinf1, Serping1, Slc25a5, Sln, Smpx, Snhg8, Snx17, Snx3, Sox4, Sparc, Sparcl1, Srsf5, Sumo2, Tacc2, Tagln, Tcap,
Tmem50a, Tmsb4x, Tnnc1, Tnnt2, Tprg1l, Tpt1, Tuba1b, Ubb-ps, Uba52, Uqcrc2, Uqcrh, Vcl, Vdac2, Vim, Vps28, Zfp36l1

Down-regulated or lower (334):
1200015M12Rik, 1200016E24RIK, 1700120C14Rik, 2310061I04Rik, 3000002C10Rik, 3930401B19Rik, 6720475J19Rik, Abhd4, Acadm, Acadvl, Acat1, Acot13, Acot7, Actb, Actc1, Adprhl1, Ak1, Alas1, Alas2, Aldh6a1, Aldoa, Alpk3, Amacr, Ankrd23, Apip,
Apoo, Aqp1, Arl3, Asb5, Atp1a2, Atp5f1a, Atp5f1c, Atp5f1d, Atp5f1e, Atp5mc1, Atp5mc2, Atp5mf, Atp5mj, Atp5mk, Atp5pb, Atp5pd, Atp5po, Bag3, Bsg, C1qbp, Calm1, Calr, Casq2, Ccng1, Cct6a,
Cd59a, Cd81, Cdc34, Cebpb, Ces1d, Chchd1, Chchd10, Chchd3, Ckm, Ckmt2, Cmya5, Cnbp, Col4a1, Coq9, Cox6a2, Cox7a1, Cox8b, Coxfa4, Cpt1b, Crip2, Cryab, Cs, Ctdsp1, Scp2, Ctsd,
Cyc1, Cyfip2, Ddit4, Decr1, Depp1, Dgat2, Dlat, Dmpk, Dnaja1, Dnajb9, Doc2g, Drap1, Dsp, Dusp1, Dynll2, Ech1, Eci1, Eef1a2, Eif4a2, Eif5a, Ephx2, Etfdh, Fastk, Fen1, Fhl2,
Fndc5, Frmd5, Fxyd1, Gatd3a, Gcsh, Ghitm, Glrx5, Cycs, Gm10221, Gm10336, Gm11847, GM19558, Gm19579, Gm3150, Gm4076, Gm8225, Gm9790, Gpc1, Gpihbp1, Grpel1, Gsto1, Gvin1, Hacd1, Hadh, Hadha,
Hadhb, Hba-a2, Hbb-b1, Hibadh, Higd2a, Hk2, Hopx, Hrc, Hsdl2, Hspa1b, Hspa5, Hspa8, Hspb6, Id1, Idh3a, Ifngr2, Immp1l, Inpp5a, Ivd, Ivns1abp, Jph2, Kcna5, Klhl9, Lamtor1, Lbh,
Ldha, Lmod2, LOC100505088, Lpin1, Lpl, Lrrc2, Lrtm1, Lsm3, Lynx1, Macrod1, Map7d1, Mapkapk2, Mat2a, Mcee, Mcfd2, Mcrip2, Mfn1, Mgst3, Micos10, Micos13, Mlf1, Mlf2, Mlip, Morf4l1-ps1, Mpc1,
Mpc2, Mrpl12, Mrpl28, Mrpl30, Mrpl42, Mrpl55, Psap, Mtfp1, Mybpc3, Myl12a, Myl2, Mylk3, Mylk4, Myom1, Myoz2, Myzap, Naa20, Naxe, Ndrg4, Ndufa12, Ndufa13, Ndufa6, Ndufa7, Ndufa8, Ndufa9,
Ndufb10, Ndufb2, Ndufb4c, Ndufb7, Ndufb8, Ndufc1, Ndufc2, Ndufs3, Ndufs6, Ndufs8, Ndufv2, Ndufv3, Nfkbia, Nfs1, Nop10, Npepl1, Nppb, Nr4a1, Nrn1, Nudt8, Ogdh, Oxct1, Pabpc4, Park7, Pcnp,
Pdhb, Pdk2, Pdk4, Per1, Pfkm, Picalm, Pigp, Pik3cd, Pisd, Pkm, Plaat1, Plet1os, Pln, Ppif, Ppp2r3a, Prdx1, Prdx3, Prune2, Prxl2b, Psmb5, Psmb7, Ptbp1, Ptges3, Pttg1, Pxmp2,
Tns1, Pygm, Pyurf, Rabac1, Rangrf, Rbm38, Rbx1-ps, Rgcc, Rgs5, Rheb, Rhob, Rhoq, Zfp36, Romo1, Rpgrip1, Rpl11, Rpl32, Rpl39-ps1, Rpl3l, Rplp0, Rps15, Rps15a, Rps2, Rtn2, S100a1,
S1pr1, Sar1b, Saraf, Sdha, Sdhb, Sdhd, Serpinh1, Sgk1, Skp1, Slc25a11, Slc25a20, Slc25a34, Slc2a4, Slc47a1, Smr2, Spryd7, Srl, Sucla2, Suclg1, Suclg2, Svil, Taf9-ps, Tcim, Tcl1b3, Tecr,
Tff1, Timm23, Timm44, Timp4, Tle5, Tma7, Tmem126a, Tmem147, Tmem205, Tmem223, Tmem38a, Tmem50b, Tmem70, Tnfrsf12a, Tob2, Tomm5, Tpm4, Tsc22d3, Tspan3, Tuba4a, Txlnb, Txn2, Unc45b, Uqcc2, Uqcc6,
Uqcr10, Uqcr11, Uqcrb, Uqcrc1, Uqcrq, Usp5, Vti1b, Xbp1, Yipf7
